Gene set: 11 Mutants Generated Result GSE131416 1
Species: Homo sapiens
Database: Enrichr library RNAseq Automatic GEO Signatures Human
Study: GSE131416
Set type: genes differentially expressed between conditions of a GEO RNA-seq study

Up-regulated or higher (250):
ANP32E, NOP58, TAOK1, MTERF3, SMN2, USP53, E2F8, ARHGAP5, ATF1, SLC35A1, TMOD3, DUSP4, RICTOR, HNRNPDL, ECHDC1, ALG13, ECT2, FAM133B, REL, SRSF11, CAPZA1, DNAJC2, ZNF180, SUGT1, ZFX,
NSA2, RIDA, GPBP1, ARL5B, RNF6, ZBTB20, SASS6, ARL5A, BRCA2, UCHL5, DNA2, USP47, ELL2, SREK1, SP3, EXO5, LLPH, SSB, GREB1L, USP12, SIKE1, BCCIP, RLIG1, ESCO2, USP34,
FANCM, PMS1, GJB3, B3GNT5, ITSN2, LEO1, BLZF1, PLCXD2, HMGA2, NSRP1, ARPP19, KIF20B, CAMSAP2, ANO1, ZNF146, CEP295, CHM, CAV2, NDUFA5, SMIM15, MBNL1, TTK, NEMF, TMEM123, HMGB1,
TBK1, SELENOT, KATNBL1, LTV1, SCAF11, CD2AP, RAD51AP1, UNC13D, SLC4A7, PPIL4, SGO2, SLF2, SLC12A2, SUB1, LSM14A, PAWR, GMFB, SMC2, CBX3, ARID4B, UPF2, ZGRF1, SKA2, SHROOM3, MACF1,
RAD18, FNBP1L, MRPL42, ZBED2, ZNF480, NFE2L2, CDC42BPA, UBA6, MOSPD1, DIS3, BMAL2, ZNF765, STRN3, BDNF, GIN1, MBNL2, RMI1, CEP83, CFAP54, LARP4, EIF5B, FGD6, SLMAP, PHACTR2, CFAP97,
CCDC112, IER3IP1, CAPZA2, RBM39, DNTTIP2, TRUB1, PIK3C2A, ALCAM, BAZ1A, EEA1, DGKH, SENP6, BCAS2, KIF18A, MIS18BP1, KIF5B, RBM25, CALD1, PCM1, UBE2W, PDCD10, ZNF518A, HAUS6, ZNF267, SACS,
GPRC5A, EIF3E, TFPI, OBI1, TYW3, ASNSD1, STK38L, MAD2L1, PHLDB2, ZNF655, PMAIP1, WBP4, TWF1, TMED5, PRPF40A, LAMA3, CIBAR1, EMP1, ZNF283, SPOPL, PPIG, FAM135A, MAP3K2, TAX1BP1, HNF4A,
NUP155, TPR, WDHD1, TDP2, ESF1, SMC4, PHIP, VBP1, MPRIP, KYNU, GCC2, EXOC5, RBBP8, CCDC68, PNN, PUS7L, ZNF770, ZC3H15, ABCA11P, ZNF724, EIF4E, PTPN2, ZNF468, ZMYND11, UPF3B,
BDP1, ZNF227, CD109, ZNF100, PACRGL, MOB4, MTX3, TMF1, CCP110, TAF9, NIN, KRR1, TULP4, ROCK1, DNAJA1, BCLAF1, CWC22, RIF1, CDC73, CWC27, OSBPL8, CLIP1, JMJD1C, USP16, SERTAD2,
PTAR1, SCFD1, TMED7, AP1AR, RESF1, CEP55, UBE2D1, ZNF644, USP1, AMMECR1, DEK, CLK1, LRRC58, REV3L, TRIM22, ZNF845, SETD2, ITPRID2, RNF138, POLR1F, COPS2, MSH6, USP45, GEN1, UBR3

Down-regulated or lower (250):
RAB6B, SYVN1, MAPT, TMC4, DOP1B, RASGRP2, SYNPO, NOVA2, CORO1B, SMIM3, ITM2C, MAGED1, SEMA6B, ZMYM3, ERGIC1, PGP, ZNF579, FOXC1, NIPSNAP1, POLR2G, LPCAT4, MICU1, RNF43, SLC25A23, TKT,
SLC67A1, MAP3K10, NTN1, PPP1R18, EPHB4, HCN2, SDHC, ITGA5, SUMF2, GAPDH, RASSF4, RGS14, TENT5C, MSRB1, PCBP3, UCP2, TMEM219, NQO1, TSHZ2, ZSWIM8, CBX6, LZTS2, SLC66A1, MID1IP1, OLFM2,
KRT7, C8orf82, PCDHGA10, SAC3D1, ALDH6A1, SMARCC2, PFDN6, CH17-296N19.1, ZNF185, NRBP1, THEM6, BBC3, IER5L, ACOX3, ARNT2, CCZ1B, XPC, VAMP2, TMBIM1, GALE, WFS1, IQCE, INTS6L, CRELD2, ZER1,
NIPSNAP2, G6PD, COPS7A, SHISA5, ZIC2, CRTC1, FOXRED1, ZNF595, NAGLU, VPS35L, RP11-159J3.1, BLVRB, MAN1B1, KCTD12, RP11-872D17.8, ASAP3, WDTC1, CHST2, PCBP4, PADI3, RNF187, KDM4B, GNG7, STX5, SLC38A10,
LYRM9, COPG1, TENM3, PLOD1, PLD3, CTSH, SLC38A12, CAMKK1, GLI1, P4HB, NUDT16L1, TRNP1, B4GAT1, C19orf25, MAGED2, SEC61A1, MOB3A, LIPA, CD99L2, GALNS, TSPAN31, KLHDC8B, TAP1, RTL8C, TMEM160,
C12orf57, EPHB6, RAB37, MKNK2, KDELR1, DCTN2, SMARCD2, AOPEP, FKBP8, SMIM10L2A, NRTN, LAMP1, ERCC1, HYOU1, TTC22, MAMLD1, ALKBH4, H1-10, B3GAT3, PRRT1, CLTCL1, ZFTRAF1, CLIP3, ADGRE5, PGLS,
HOMER3, PBXIP1, ARID3A, ELMO2, ZNF467, CYP27B1, ZNF865, ATF6B, FADD, RPS2P5, KLC4, VWA5B2, USP2, POLDIP2, FBH1, RPS2P4, ADGRA2, TARS2, COLGALT1, DBP, ALDOC, NCSTN, METRN, B4GALT7, HK1,
SYPL2, PRKACA, G6PC3, BCL7C, RIMBP3, UNC5B, DDOST, TEX2, HSD11B1L, GANAB, FOXO6, CLDN3, VASH1, AP2A1, SLC1A4, CERCAM, PRKCG, SEC24D, AC129492.1, CYBC1, MIR1199, UNC119, GBX2, APLP1, KMT5C,
CEMIP, CHPF, OPLAH, TP53INP1, SEMA4G, ABCA12, TYSND1, PRAF2, PGPEP1, CD276, ARX, CDH22, MYCL, LAMTOR4, NINJ1, DPAGT1, NR1H3, SQSTM1, CA12, DHRS3, JUND, GFPT2, SCARF2, THEMIS2, SND1,
ZNF580, ETV5, CSPG4, CPT1C, EIF4E3, LRP1B, RAB26, EPHB2, STK16, DNAH2, GRHPR, GNAL, TBL1X, NFIX, TACSTD2, MARCHF9, ZFPM1, SPOCD1, TNFRSF1A, TXNDC5, CERK, STT3A, UBE2Z, ZMAT5, DNAL4
